Set: BRD-K87947369_VX-680_HCC515_24.0_h_10.0_um
Species: Homo sapiens
Database: Harmonizome dataset LINCS L1000 CMAP Signatures of Differentially Expressed Genes for Small Molecules
Set type: small molecule perturbation
Association: gene-small molecule associations by differential expression of gene following small molecule perturbation
Measurement: gene expression by L1000 assay

Increased expression (52):
- PLK1 (polo like kinase 1)
- AQP3 (aquaporin 3 (Gill blood group))
- CES1 (carboxylesterase 1)
- SERPINB2 (serpin family B member 2)
- AOX1 (aldehyde oxidase 1)
- 1060P11.3
- TSC22D3 (TSC22 domain family member 3)
- LDLR (low density lipoprotein receptor)
- UBXN7 (UBX domain protein 7)
- MAN1A1 (mannosidase alpha class 1A member 1)
- SQLE (squalene epoxidase)
- UCHL1 (ubiquitin C-terminal hydrolase L1)
- SCD (stearoyl-CoA desaturase)
- HOXC6 (homeobox C6)
- MSMO1 (methylsterol monooxygenase 1)
- H1-2 (H1.2 linker histone, cluster member)
- BNIP3 (BCL2 interacting protein 3)
- HMOX1 (heme oxygenase 1)
- NDC80 (NDC80 kinetochore complex component)
- RGS1 (regulator of G protein signaling 1)
- IDI1 (isopentenyl-diphosphate delta isomerase 1)
- CENPE (centromere protein E)
- TKT (transketolase)
- AURKA (aurora kinase A)
- TMSB15A (thymosin beta 15A)
- DBI (diazepam binding inhibitor, acyl-CoA binding protein)
- H2BC8 (H2B clustered histone 8)
- CCNG2 (cyclin G2)
- PPL (periplakin)
- NEK2 (NIMA related kinase 2)
- TUBB6 (tubulin beta 6 class V)
- H3C10 (H3 clustered histone 10)
- HMGCS1 (3-hydroxy-3-methylglutaryl-CoA synthase 1)
- NPTX2 (neuronal pentraxin 2)
- PTEN (phosphatase and tensin homolog)
- PKD1P1 (polycystin 1, transient receptor potential channel interacting pseudogene 1)
- KIF20A (kinesin family member 20A)
- KIF14 (kinesin family member 14)
- KIF5B (kinesin family member 5B)
- MTSS1 (MTSS I-BAR domain containing 1)
- MID1IP1 (MID1 interacting protein 1)
- CITED2 (Cbp/p300 interacting transactivator with ED-rich tail 2)
- RGCC (regulator of cell cycle)
- ALDOC (aldolase, fructose-bisphosphate C)
- ASPM (assembly factor for spindle microtubules)
- ADM (adrenomedullin)
- ME1 (malic enzyme 1)
- C6orf62 (chromosome 6 open reading frame 62)
- CYP51A1 (cytochrome P450 family 51 subfamily A member 1)
- FDFT1 (farnesyl-diphosphate farnesyltransferase 1)
- CIT (citron rho-interacting serine/threonine kinase)
- H2BC5 (H2B clustered histone 5)

Decreased expression (31):
- CD59 (CD59 molecule (CD59 blood group))
- PPIF (peptidylprolyl isomerase F)
- NPAS2 (neuronal PAS domain protein 2)
- SRSF7 (serine and arginine rich splicing factor 7)
- AMIGO2 (adhesion molecule with Ig like domain 2)
- EFNB2 (ephrin B2)
- ARL4C (ARF like GTPase 4C)
- TMEM109 (transmembrane protein 109)
- SCGB2A1 (secretoglobin family 2A member 1)
- GNLY (granulysin)
- MCM6 (minichromosome maintenance complex component 6)
- HLA-DQA1 (major histocompatibility complex, class II, DQ alpha 1)
- MRPS35 (mitochondrial ribosomal protein S35)
- ANXA4 (annexin A4)
- MYC (MYC proto-oncogene, bHLH transcription factor)
- MMP7 (matrix metallopeptidase 7)
- RCAN1 (regulator of calcineurin 1)
- CFI (complement factor I)
- ID4 (inhibitor of DNA binding 4)
- GPX1 (glutathione peroxidase 1)
- SERPINE2 (serpin family E member 2)
- ADI1 (acireductone dioxygenase 1)
- RESF1 (retroelement silencing factor 1)
- IFI16 (interferon gamma inducible protein 16)
- C1QBP (complement C1q binding protein)
- IGFBP3 (insulin like growth factor binding protein 3)
- KCTD12 (potassium channel tetramerization domain containing 12)
- ASRGL1 (asparaginase and isoaspartyl peptidase 1)
- PCNA (proliferating cell nuclear antigen)
- ANO1 (anoctamin 1)
- CTPS1 (CTP synthase 1)
